# CPD002 PC3 24H-daunorubicin hydrochloride-10.0

Organism: Homo sapiens
Source: Enrichr library LINCS L1000 Chem Pert
Set type: genes differentially expressed after treatment with a drug or compound
Resource: https://clue.io/

Up-regulated or higher (136):
CLTB, GNG5, COX7C, CAST, CSAD, KLK13, IDH2, NOTCH2, ATN1, LAMC3, PKLR, NCR3, HUNK, WASHC3, CLCNKB, FAM234B, ITGA2B, GPRASP3, KAZALD1, MTMR7, CCR1, REEP4, LILRA6, HSPB6, ATP5MJ,
CASQ2, PRY, GTF2E1, DPP4, DKFZP434A062, CAND1, COCH, PPP1R7, ST3GAL6, TALDO1, ITIH4, IGHM, DOCK6, ITCH, WSB2, BCL6, KCND3, SLC5A6, ZNF512B, MSX1, NR3C1, AOX1, IER3, MIS18A, SNAP25,
LDB3, CPA2, IL13RA1, NUDT2, POU3F2, PPFIBP2, APOE, RHOV, KHDRBS3, TGM2, TERF1, APMAP, NBR1, LRRC41, RPA1, LDLRAP1, PLIN3, GYG2, TGFB2, LOX, PPIA, TBC1D1, WWC2, MEIS3P1, CEND1,
APOOL, ASS1, MAPRE3, ZBTB24, AMACR, NR3C2, CPA1, MAB21L1, PLCE1, ELK3, ISG20L2, PMP22, TEAD3, CMTM6, PEA15, ARHGAP19, RIPOR1, XK, KAT7, WNT7A, PRR16, ANGPT2, LMF2, ADCY9, KBTBD11,
CDK10, EZR, ATP6V0A1, HUS1, ECEL1, TANC2, F3, PODNL1, RREB1, GYG1, DDX60, NOS2, ADAM17, OLFML1, WFDC8, LHCGR, C2CD2L, NPEPL1, HAX1, OGT, HTR5A, KRT5, MRPS2, LOC100499177, DRICH1,
NPBWR2, MAU2, HBB, EPS8, LIMK2, HNRNPA3, CCND2, LIMCH1, PSG3, AAK1, ADA

Down-regulated or lower (173):
ABCA5, ABCA6, ABCF1, ACO2, ADAM11, ADAMTS7, ADH5, ADSL, AKAP13, AKR1C1, AMACR, AMDHD2, ANKRA2, ANKRD36BP2, APEH, APOBEC3G, ARHGAP28, ARHGAP44, ARID1A, ARID3B, ARID4B, ARID5B, ARIH2, ARL1, ARPC2,
ARPP19, ASMT, ATXN7L1, AUH, AUP1, AURKA, BHLHE40, BNC2, BNIP3L, BSPRY, C1orf35, CA4, CADM4, CALCA, CALM1, CAMK1G, CARMIL1, CASP10, CASP3, CBFB, CCHCR1, CCL5, CCN2, CCNL1, CD63,
CD84, CD8A, CDC37, CENPM, CEP85, CGGBP1, CHI3L1, CNOT4, CNTNAP2, COL10A1, COL19A1, COL9A2, COPS7A, CORO1A, COX7C, CPN2, CPNE6, CPOX, CRB1, CRISP3, CSH1, CTF1, CTRL, CTSD, CUL4B,
CXCR4, CYP27B1, DDX19A, DDX3X, DEPDC5, DNAI2, DNAJC1, DNAJC2, DNAL4, DNM1, DOC2B, DSG2, DVL2, EDNRB, EED, EHMT1, ELAC1, ELF5, EML3, ENOPH1, ERAP1, ESR1, EXO5, EXTL3, FAIM,
FBXL12, FBXO38, FCHSD2, FDFT1, FOXC2, FOXG1, FUBP3, GJB1, GNA12, GNAS, GNPDA1, GOSR1, GPD2, GPR161, GTF3C5, HAND2, HDAC6, HDGFL3, HEG1, HESX1, HIKESHI, HIRA, HKDC1, HOXD10, HOXD11,
HROB, HSPH1, IDH1, IDH2, IGHM, IQGAP1, JMJD6, KIF14, LHX1, LIPA, LSM5, LSR, LYRM1, MELK, METRN, MTERF3, MYL9, MYO9B, NMT1, NNT, NUP214, PFKL, PHGDH, PLAAT1, PPP1R17,
PSMD2, PTK2B, PTPRK, RAB3GAP1, RAC2, RAD51C, RECK, RHOV, S100A13, SESN1, SH3BP5, SKIC2, SLC25A14, SMNDC1, SORBS3, SPAG7, STAT3, STAT5B, SYPL1, WASHC5, YJU2, ZNF451, ZNF586
